Organism: Homo sapiens
Source: Harmonizome dataset LINCS L1000 CMAP Signatures of Differentially Expressed Genes for Small Molecules
Set type: small molecule perturbation
Association: gene-small molecule associations by differential expression of gene following small molecule perturbation
Measurement: gene expression by L1000 assay

Increased expression (48):
- MAP7 (microtubule associated protein 7)
- REEP1 (receptor accessory protein 1)
- SYNE2 (spectrin repeat containing nuclear envelope protein 2)
- CNOT4 (CCR4-NOT transcription complex subunit 4)
- G3BP1 (G3BP stress granule assembly factor 1)
- ATF3 (activating transcription factor 3)
- UBE3C (ubiquitin protein ligase E3C)
- CLIC4 (CLIC family member 4)
- 1060P11.3
- CHAC1 (ChaC glutathione specific gamma-glutamylcyclotransferase 1)
- SNX11 (sorting nexin 11)
- DDIT3 (DNA damage inducible transcript 3)
- SLPI (secretory leukocyte peptidase inhibitor)
- CD24 (CD24 molecule)
- NPC1 (NPC intracellular cholesterol transporter 1)
- MARCHF6 (membrane associated ring-CH-type finger 6)
- IFRD1 (interferon related developmental regulator 1)
- GADD45A (growth arrest and DNA damage inducible alpha)
- AKR1C1 (aldo-keto reductase family 1 member C1)
- TXNRD1 (thioredoxin reductase 1)
- HSPA8 (heat shock protein family A (Hsp70) member 8)
- FHL2 (four and a half LIM domains 2)
- GEM (GTP binding protein overexpressed in skeletal muscle)
- SLC27A3 (solute carrier family 27 member 3)
- HSPH1 (heat shock protein family H (Hsp110) member 1)
- HMOX1 (heme oxygenase 1)
- ODC1 (ornithine decarboxylase 1)
- GADD45B (growth arrest and DNA damage inducible beta)
- ABLIM1 (actin binding LIM protein 1)
- SERPINE1 (serpin family E member 1)
- DNAJB1 (DnaJ heat shock protein family (Hsp40) member B1)
- SLC7A8 (solute carrier family 7 member 8)
- ASNS (asparagine synthetase (glutamine-hydrolyzing))
- NEAT1 (nuclear paraspeckle assembly transcript 1)
- CYP27B1 (cytochrome P450 family 27 subfamily B member 1)
- DNAJB2 (DnaJ heat shock protein family (Hsp40) member B2)
- CD55 (CD55 molecule (Cromer blood group))
- CFB (complement factor B)
- LIMS1 (LIM zinc finger domain containing 1)
- FRMD4B (FERM domain containing 4B)
- DLK1 (delta like non-canonical Notch ligand 1)
- F3 (coagulation factor III, tissue factor)
- HSPA6 (heat shock protein family A (Hsp70) member 6)
- CLU (clusterin)
- HERPUD1 (homocysteine inducible ER protein with ubiquitin like domain 1)
- TM4SF1 (transmembrane 4 L six family member 1)
- RAE1 (ribonucleic acid export 1)
- XBP1 (X-box binding protein 1)

Decreased expression (23):
- CCND1 (cyclin D1)
- CIAPIN1 (cytokine induced apoptosis inhibitor 1)
- DEGS1 (delta 4-desaturase, sphingolipid 1)
- EMP3 (epithelial membrane protein 3 (MAM blood group))
- FGFR3 (fibroblast growth factor receptor 3)
- HOXA10 (homeobox A10)
- HOXA5 (homeobox A5)
- HPGD (15-hydroxyprostaglandin dehydrogenase)
- HSPA2 (heat shock protein family A (Hsp70) member 2)
- IGFBP3 (insulin like growth factor binding protein 3)
- IL27RA (interleukin 27 receptor subunit alpha)
- LGALS1 (galectin 1)
- LY6E (lymphocyte antigen 6 family member E)
- MARCKSL1 (MARCKS like 1)
- MDFIC (MyoD family inhibitor domain containing)
- PLK2 (polo like kinase 2)
- RPS4Y1 (ribosomal protein S4 Y-linked 1)
- SDC2 (syndecan 2)
- SLC39A8 (solute carrier family 39 member 8)
- SPON2 (spondin 2)
- TRIB2 (tribbles pseudokinase 2)
- TYRP1 (tyrosinase related protein 1)
- VCAN (versican)

Set: BRD-K88510285_B675700.cdx_HEC108_6.0_h_0.04_um
